Organism: Homo sapiens
Source: Enrichr library L1000 Kinase and GPCR Perturbations
Set type: genes differentially expressed after knockdown, knockout, mutation or overexpression of the named gene
Resource: https://clue.io/

Up-regulated or higher (300):
GNRHR, FAH, COQ8A, BRCA2, CDC25C, PAPOLG, RPGRIP1L, LINC00574, ITGB1, ST7, ADRB1, BPESC1, RDX, FLJ20712, MORC1, CEP72, LOC257152, NUP54, GFM1, H4C7, TAS2R10, CNOT4, LGALS14, FLJ13224, SET,
MT3, LINC01587, FAM50B, TNP2, IQCH, ZNF460, GALNT3, ADAM2, ZNF407, EFHC2, MLH3, RNF17, INPP5B, HCG9, MTUS2, PRO2964, MFAP1, TCF12, WDHD1, TTTY2, SP2, TGIF1, MYEF2, GPR135, UBAP2L,
KIF11, DR1, NARS1, SAP30, SPIDR, HOXA7, FBXO22, GPR39, LOC100507164, NOP14-AS1, YTHDC1, USH2A, SUV39H2, CCL16, VHL, RBBP4, ZCCHC4, PPP4R4, ALDH18A1, ZNF440, PRKAA1, USP2, DNASE2B, PRKCD, CYLC1,
ANKRD17, GABRA6, LINC00588, PDHA2, LOC57399, DNMBP, KRR1, MMP27, CT62, GALR1, CDC14A, MUSK, MST1L, POU3F4, PPIAL4A, TRAV8-3, TACR1, SMG7-AS1, MBP, ZBTB24, GPR75, CASP8, POU3F3, KIF25-AS1, SRP14,
TRPC7, MCF2L2, BCAS1, ADRB2, SNAPC5, CILK1, IFT20, CCNF, KRTAP9-9, ETF1, BTC, CFAP46, PCDHGA11, CCDC144A, FAM204A, VN1R1, EED, MAGEB3, ZNF234, DKK2, GNG12, MIP, VPS41, DYRK2, COX10,
POLQ, RNLS, CDH17, KIAA0087, LCOR, THAP9, EGFR, FLJ11292, OR2B2, RAB3GAP1, TDRD1, HAS2, TMF1, PPM1A, MAGEB4, MPL, SLC68A1, FN1, TOE1, UTP6, TDG, FIRRM, PTPN2, RALB, ROBO4,
GPD2, H2AP, LOC441204, XYLB, AFG2B, ZBED8, DEF8, RCOR1, PTH, COL4A3, PIK3R4, SPICE1, ATP6V0A2, FOXRED2, CCNK, LOC100130331, NEUROG1, ZNF343, FAM13C, PTGES, EFL1, GRM1, HABP4, SLC35F5, SLC39A9,
FAM224A, CHMP6, ACRV1, ARL15, PIWIL1, RPP38, ARFGAP3, TAF1A, WDR1, DMC1, RBFA, P2RX3, ZNF254, SYCE1L, TMEM143, LAMB4, SPATA31F2P, RFPL3S, PUS7L, PSG9, CTAGE1, LARP4, WTAP, ADTRP, GPBP1L1,
RPL7, TONSL, BTBD7, MED4, SETD2, ZNF157, EZH2, UGT2B17, NPEPPS, ZNF675, PARD6B, SYNCRIP, ARIH1, COPS2, GCM2, HOXA4, CHRNA5, HMCES, KRTAP4-7, C16orf95, MGAT5, PKD2L2, DMRT1, LINC00472, IL4,
OR12D3, PHF8, STAMBPL1, TPT1P8, RAB32, CENPQ, TESPA1, FAM186A, DLGAP1, ALDOAP2, TLE1, PARPBP, PRO2012, ICAM3, SIK2, SOX1, SMARCE1, ZNF614, TRMT44, SLC5A4, ATXN3, OVOL2, IFNA16, RRP15, IL5RA,
NR1D2, HOOK2, GPR183, WSCD2, BLTP3B, LLPH, PRRX2, AP3S2, KCNG2, AMFR, TRPC3, TULP2, HRH4, PHF14, KRT34, PACRG, MLLT1, IFNA7, SMAD9, LRCH1, HES2, OR2F2, THNSL1, FOXD3, HDDC2,
SI, ANAPC13, KIF1C, FAM135A, ARHGEF12, TRMT11, LGALS13, GPR63, GTPBP10, TRPM1, CHEK2, TNNI3K, DNAI2, GFPT1, PIP4K2B, ATG3, PMCHL1, CDX2, MRPS18C, PRB3, NFATC1, CASP4, AP4E1, RAD21L1, TBC1D2

Down-regulated or lower (300):
COTL1, ANKRD40CL, SUCO, LOC220077, PRY, SLC1A6, SLC15A1, SLC25A28, CLEC5A, ASB6, DDX47, MVB12B, LOC100131298, PDE12, KSR1, GEMIN7, RUSC2, GUK1, CFAP68, LATS1, CD180, EFNB1, CLDN17, PLAA, WDR7,
AACS, CADM3, ASAP3, TRAFD1, XCL1, OR12D2, INTS11, PCDHB17P, SGPL1, EXD3, ACVR2B, PAFAH1B1, SLC7A4, PLEKHA8P1, POLR2I, PITX3, VSNL1, NRIP2, MAPK11, NAT2, KCNK7, BPI, PRDX2, KLKB1, SGK1,
OR7A17, GNG13, TMEM238L, CRHBP, CYP2B7P, LPAR4, ZNF24, SLC4A10, ARHGDIB, LTB4R2, AP2B1, HOXD13, RINT1, TSHB, UMOD, ZSWIM8, SMOX, PZP, PRAMEF10, NOP2, MRPS34, CHRNA6, NRP1, HCN2, ICOSLG,
NDUFA9, APBB1IP, LENEP, LOC155060, ST3GAL6, EPN1, RAB3IL1, TERF2IP, FAAP100, FGF6, LOC79999, MRPL41, SIGLEC7, MAPRE2, RIMS3, PRLH, MASP1, ACE, TNK2, KLHL18, DNASE2, CACNA1B, MISP, TUBA1A, KRT37,
CRYGA, C3orf36, FAM50A, LINC03124, LOC728855, ELF5, CRABP2, GPR32, P2RY6, AVPR2, SNAPC2, HYDIN, GRM2, DNAJA3, OCLM, TRBC2, NOX5, TACR2, TNFRSF4, F12, BCL2L13, TEX13B, KIAA1654, DIAPH2-AS1, CRTAM,
CROCC, MYL4, CENPT, CDKL1, TRD, GP1BB, CFAP410, CYP2A13, CATR1, DNAJC28, CCNI, CRHR2, IL36R, GNAZ, GPRIN2, ACADL, LRFN3, GLB1L, RNF19A, FXYD3, RFPL1, A4GALT, ACADVL, OR5I1, PGLYRP1,
KRT38, DUS1L, CD300C, TUFM, LPAL2, NALF1, ANK2, MBNL1, OR10H2, TUBAL3, P2RY4, SNTA1, MAP3K12, MAN1A2, KCNC4, TSPAN32, PRODH2, RNF126P1, OR7C2, PPIB, WNT8B, CCND3, KCNQ1, TMEM59L, TUSC2,
OSBP2, AMELY, FUT4, HR44, ARR3, KCNH6, PDX1, DNAJC4, KLHL25, IFNA10, PRRC2A, TMEM53, EPHA5, DCAF11, ATXN3L, IFNA2, SSR2, HRH2, RHD, LOC100288594, COPG2IT1, TAPBP, NPAS1, TCL6, CHRD,
ZMAT3, ADAMTSL2, UNC5B, NCOR2, GLT8D1, TRAPPC13, IFNA17, CHRND, C22orf31, BIN3-IT1, ATOSB, MAPRE3, MEIS2, CNR2, TIMP1, SINHCAF, SIGLEC9, F8, MKNK1, DOHH, S1PR2, CTBP2, SLC34A1, VEGFB, SLC16A8,
ELOVL2, ADCYAP1R1, CRLF2, UBA3, AOC4P, CDS2, FMO1, CNTN2, CPA4, INSL6, GCGR, MATN4, MRPL2, APOL5, CDKL5, TEX15, PDZD7, ELL, FCAR, THOP1, PTGDR, GJA5, OR52A1, COL5A2, TRIM46,
FXR2, IFNA8, TOP3A, SULT1E1, H4C11, UROD, GLG1, GLYAT, PRSS53, PHLDB1, C1orf21, TSPY1, RIPK2, PRDM11, CDC27, RAB3D, KCNK10, MCM6, NPEPL1, RRAGB, GOLGA3, NOS1, TSPAN9, FLOT1, CRHR1,
VIPR2, SEMA4G, TMEM63A, RAP1B, B3GNT4, RND3, POU6F1, XRCC6, PIN1, GPR173, SFRP5, MYOG, ZNF215, KRT32, PAX4, LOC100131532, LRIT1, PDE4A, CLOCK, TCP10L3, SCGB2A1, CEACAM8, ACOXL, NEURL1, CRYBB2

Gene set: GPR19 knockdown 96h HA1E
